# LJP005 HEPG2 24H-PD-184352-0.12

Organism: Homo sapiens
Source: Enrichr library LINCS L1000 Chem Pert
Set type: genes differentially expressed after treatment with a drug or compound
Resource: https://clue.io/

Up-regulated or higher (94):
ABAT, ACSL1, ADH1B, ADH6, AKAP7, AKR1C1, AKR1C2, AKR1C3, AMACR, APOA1, APOC3, APOE, BEX1, BEX3, C5, C6orf62, CAT, CD99, CDC42EP4, CDO1, CEBPA, CES1, CFB, CHI3L2, CLU,
COBLL1, CPS1, CSTA, CYFIP2, DEFB1, DHCR7, DMD, EBP, EFNA1, EPB41L4B, FABP1, FADS1, FADS2, FDPS, FGG, FOXO4, GC, GDPD5, GFOD1, GLUL, GPM6A, GPM6B, GPX3, GSTA4, HDAC6,
HMGCS1, HMGCS2, HMOX1, HP, IRS2, ITPRID2, KCNJ16, KNG1, LMO2, MINDY1, MSMO1, MTSS1, NDFIP1, NFKBIA, NRCAM, NUPR1, OLFM1, PAH, PCK1, PDZK1, PIK3R1, RARRES2, REEP1, RGN, SCD,
SEMA5A, SERPINA3, SERPINA5, SLC26A2, SLC2A10, SNAP25, SNN, SORBS2, SORD, ST6GAL1, ST6GALNAC2, SULT1A1, SULT1A2, SYBU, SYNE2, TF, TMEM176B, VAV3, VTN

Down-regulated or lower (75):
ADM AKAP12 ALDOA AMIGO2 ANO1 ANXA1 BHLHE40 CA12 CCN1 CCT2 CDC42 CEMIP2 CLEC11A COL1A1 COL1A2 COL3A1 COL5A1 COL6A1 CXCL8 DDX21 DHRS2 DKK1 DPY19L1 DUSP6 EIF2S1
ELK3 ENC1 ENO1 EPHA2 EVI2A F2RL1 FAT1 FHL2 FOSL1 GCNT3 GLRX GREM1 HBEGF ICAM1 IER3 IGHM INPP1 ITGB5 KRT18 KRT8 LAMP5 LGALS3 MAFF MMP12 MRTO4
NME1 NPM1 NQO1 PEG3 PHLDA1 PHLDA2 PLBD1 PNP PTGIS RGCC RGS1 RIOX2 SERPINE1 SINHCAF SLC16A3 SLC2A3 SLCO4A1 SPRY1 SPRY4 TACSTD2 THBS2 TNFRSF12A TSPAN5 UPP1 VIM
